# MND1

Organism: Homo sapiens
Source: CM4AI KOLF21J CRISPRi Gene Perturbation Atlas, Harmonizome

Up-regulated genes (217):
NLRC3, CCDC190, RASGEF1A, C9orf78, DDI2, RUSC1, LPA, CA1, SLC9C2, RIMBP2, ARHGDIB, ACP7, CLEC1A, UROC1, ABCB8, CLDN5, PROP1, TBXT, DQX1, GOLGA6L7, EMILIN3, GABRD, PGM1, SPDYE2B, BNC1,
FUT3, JRK, TM6SF2, LRCOL1, TPTE, OR52A5, THPO, TRIM72, MYH15, P2RX2, CLDN34, IL12A, SPINK14, IL18R1, PSD2, NPC1L1, CDK13, KNG1, CYP4Z1, FLI1, VSIG10L2, TPRX1, TTLL8, FZD6, DNAH12,
TMEM179, MROH7, RAB40A, EVI2A, NXPE1, PDCL, MYOT, BPIFC, RPS26, KCNA6, PCDHA3, GPR151, FBXO47, B3GALT2, CARD14, SPATA9, IFIT2, ZSCAN5B, PHACTR4, ABCB11, BEST3, ADGRF5, UBE2L5, PRSS38, FHIP2B,
RUBCNL, CCDC184, PPDPFL, CHRDL2, CYP2C18, CC2D2A, GPR179, KLHL6, MYO9A, CSF3, GSTA2, DLK1, FCMR, SLC6A13, EGR2, ALDH8A1, SLC7A4, FGD2, FAM43A, ADGRE3, HTR3E, CIAPIN1, S100A14, ABCA2, SLFN12L,
ERBB4, ALG2, ALAS2, NT5C1A, MYLK3, TEX19, OIT3, SLC7A9, LRRC55, DMRT2, RUFY4, POU3F2, TESPA1, TSPAN32, AGT, STAP1, WNT5A, KLHL22, GDPD3, TIGD4, NEXN, LDHC, MELK, SPATA25, GDF6,
ARGFX, PAAF1, LRSAM1, PRSS21, HEATR9, MS4A18, NKPD1, MUC20, AGAP2, RNF112, LZTS2, RBBP8, TAS1R1, PRDM13, PRUNE1, WDR62, CYTH2, GOLGA8K, ORM2, SLCO3A1, FAM228A, OR6B1, ASPG, TCF21, CNOT8,
FYB1, STARD6, MNX1, PTPN22, COX7A1, KCNK3, KCTD4, GALR3, RHOJ, CASQ1, HPGDS, TRPM8, AKNAD1, SLC4A1, CYP26B1, SLC46A2, H2BC3, ASIC4, MLANA, NIBAN2, TMEM238L, TBX5, KCNRG, DNAJB13, IL25,
HBE1, MSANTD4, OR1L6, ITPRIPL1, MYO1A, STRC, SLC4A4, ELOVL3, DAPL1, TBATA, HPCAL4, GDF9, NANOS3, TTC21A, MYO7A, SCGB3A1, SLC28A1, TUBB1, SLCO1B3, SYNDIG1L, H2BC6, GALNT15, AVP, RBP1, UTS2R,
NR1D1, ATP8B3, LOC730098, PLAAT2, GNLY, F2, SOWAHB, SCRT2, PCDHB10, B3GNT3, DZANK1, PTGER1, FNDC11, TAS2R3, TIMD4, RHCG, CFAP276
